Gene set: BRD-K86981519
Species: Homo sapiens
Database: Harmonizome dataset LINCS L1000 CMAP Chemical Perturbation Consensus Signatures
Set type: small molecule perturbation
Association: gene-small molecule associations by differential expression of gene following small molecule perturbation
Measurement: gene expression by L1000 assay

Increased expression (226):
CRP, CCNE1, DEFB1, PDYN, C9orf78, PTGER4, CR1, CSF3, SOX17, MRPS31, NRG1, CTSF, ITIH1, TDO2, FUT1, PAPSS1, RGS14, SPCS3, DYNC1LI1, CBLB, FETUB, ARL4D, GOLM1, LAMP2, EGR3,
MPPED1, PPIP5K2, APCS, PHF24, SCGB2A1, GCA, NUCB2, PRKCG, CBR4, C9, PAPSS2, DUSP11, ADGRA2, OGDHL, HTATSF1, PELI1, CD46, EGFL6, UBE4A, FMNL1, SYNGR1, PLCB1, HOOK1, CLEC1B, SYT13,
CAPZA1, DKKL1, PPP1R16B, ELAC2, PIK3R4, NSG1, CALY, BAAT, SLCO1B1, NTRK1, SERINC3, LANCL1, PHTF2, MPIG6B, GJB1, AKAP11, PCDHA6, EXTL3, EBNA1BP2, AREG, FAM30A, F10, RUNX3, BLK, EPYC,
PSMD5, ARG1, C8B, SLC13A4, OXT, IGF1, IQSEC3, TAF2, F13B, ASRGL1, CES1P1, HOXD3, ACTL7A, SPON1, TLE4, SLC22A1, FAT4, SLC12A9, FRMD4B, TEC, ZC3H13, SHISAL1, HCG9, PCDHB8, TSLIG3A,
SERPING1, CD248, P3H1, MEST, AVL9, KCNAB2, MAP9, ANGPTL3, ESF1, TSEN34, PRKCB, MATK, PDZD7, FNDC11, CD200, CYP2D7, FAM182A, FXYD7, PTGFR, FCHO1, PHF20, NCOA3, F9, NXF3, ESRRA,
KNG1, SH3GL3, SLC38A4, TRAPPC6A, TFAP2A, MED4, ATP6V1B1, KCTD17, KRT23, SLC1A5, MMP17, MTHFD2, KLK8, MAST1, MICU2, GTF3C5, ARHGAP28, TUBA4A, LIMS3, ARPC2, C1GALT1, GP9, CASS4, ANKRD27, HEY2,
IQCB1, AFTPH, GADD45A, KCNK15, KIAA0232, EGR4, CEACAM1, AGER, GDF15, ACRV1, HAO1, ATG3, RS1, GCKR, OLFML1, BRDT, NNMT, CCN6, MPHOSPH10, CBARP, CDKN2D, THOC1, CTSD, STX11, CLDN3,
RAB2A, PLG, RNF39, PRRG3, SLPI, ANXA4, CD226, TSC22D4, AFM, ABCD3, ZDHHC13, PREP, IL33R, TOMM34, BCAT2, GFRA3, FGL1, ELOVL6, PRG4, NPPA, TNNT1, DNA2, TTR, IGFBP2, RGS3,
C8A, TCP11, CCNA1, NRGN, CD79A, NLGN4X, SST, RNF4, FGF18, SLC22A7, SLC16A5, MYL2, C4BPA, SUCO, STK17A, AFDN-DT, F2RL1, RUNDC3A, SOCS3, SYT1, TUBA1C, PRKACA, EMX1, CHODL, BEST1,
RBBP8

Decreased expression (246):
ABCB7, PHKA1, PDK4, TRADD, BCO1, TERF2, PDE8B, GGA2, ATP5MC2, MAP3K7CL, CSNK1D, MAPK10, PEX11A, FCGBP, LY6G5C, EPCIP, IKBKE, PHLPP2, FOXE1, ALPK3, PLAAT2, LYZ, PIN4, TAAR3P, SLCO1C1,
MRPS14, PTPRF, SETMAR, TSHR, KCNJ16, MLYCD, DIO2, CFAP44, ITPR1, ATP8B4, TXLNG, MORC4, ASB7, PDK2, RAD51B, PLP2, NUBP1, ATP1B2, MRPL40, CRKL, ZFX, COMT, MUTYH, STX4, ANKH,
ZFP2, ACP6, NME4, GATD3, RPS11, TIMP4, GABRB1, SIDT1, TMEM147-AS1, IGBP1, NUFIP1, ADCY6, MTARC1, SDR39U1, NR3C2, ALDH1A1, NBEA, NUP62CL, FAM120C, ZNF484, ZNF93, OGFRL1, PCBP2, CCDC82, HAUS4,
ACOX3, APRT, TARBP2, ADORA3, HSBP1, FGF2, KIF13A, SLC25A1, KRT32, RMND1, MTARC2, MGAT4A, MIR9-1HG, SCARB2, CS, CRCP, RHPN1-AS1, RND2, YY1, WDR6, PAN2, CZIB, SYNCRIP, LZTR1, ATG7,
THAP7, PEX26, EPB41L4A, MTMR11, HLA-DMB, UQCR10, HEMK2, NOX4, ZDHHC4, GRAMD1B, LINC00339, COQ7, CDKL3, ZNF117, PGD, AP3S2, IKBKB, USP18, ACOX2, ENSA, PRPF39, ZNF37BP, PFKFB2, MDM4, ERMAP,
NQO1, HTN3, ZNF253, TUBGCP5, GABPA, VPS35L, KAT8, COPZ2, CIAO3, LTF, FAM234B, HIPK3, CD83, ADGRL3, ADTRP, AHCYL2, ADAMDEC1, RNFT2, DENND2B, RANBP1, CPVL, MRPS11, TMEM135, CAB39L, MID2,
FNTB, ZNF85, ADAM22, SNHG20, MRPL23, ADPRM, NINL, ANKRD49, RPH3AL, TEX15, PTEN, HNRNPL, BNIP1, ADAP2, SPRING1, GEMIN8, HEXA-AS1, ODAM, MAPK1, H1-6, KXD1, GCNT2, PHF10, DDT, NUDT7,
ARHGAP22, USE1, BDNF, LYRM2, EEF1AKMT3, HMGN1, SMIM2, HOXB9, BANF1, COA3, PHC1, HK2, EMC9, MATCAP2, CDK3, NDUFB2, TLR5, SMR3B, LYRM4, UFD1, FLVCR2, TAF9B, MPV17, DCTN4, LONRF3,
SFXN1, SULT1A1, GAB1, TZMP1, TPCN1, CYP20A1, MCM9, CNGA3, APOC1, MS4A6A, ADAT1, IQCK, TCEAL1, SRRD, CPLANE1, NMB, FOXD1, MCM5, PIK3IP1, LMOD1, RPL23AP7, ZNF107, HEBP2, BCKDK, TREM2,
MZT2A, CD59, DET1, MERTK, PRPS1, NSMCE4A, SLC26A10P, MYOC, VPS13D, MAPKAPK5-AS1, CREBL2, REPS1, MPHOSPH6, MBTPS2, SLC12A3, MINAR1, BTD, FABP7, SULT1A2, HILPDA, PITPNC1
